Organism: Mus musculus
Source: Enrichr library RNAseq Automatic GEO Signatures Mouse
Set type: genes differentially expressed between conditions of a GEO RNA-seq study

Up-regulated or higher (250):
Gm6170, Sfr1, Htatsf1, Snx2, Gnl3, Rps7, Gm20422, Txn-ps1, Rps27, Rpl39, Gm14648, Nedd8, Gm10359, Ndufa5, Arl11, Srp19, Ndufaf2, Coxfa4, Rpl35rt, Rpl11, Tbca, Pdcl3, Atp5if1, Rps6, Mrpl13,
Gm15500, Tpt1-ps3, Prpf39, Llph, Rpl21, Ebna1bp2, Rps24, Snrpd3, Tnfsfm13, Igbp1, Sec61b, Trmt10c, Zc3h15, Cwc15, Rwdd1, Uqcr10, Gm12191, Pak1ip1, Surf2, Srfbp1, Aimp1, Rps23, Rpl17, Nsrp1, Cnpy2,
Sh3bp5, Atp5mf, Gm15583, Spdl1, Rnf7, Cep57, Bsn, Vti1b, Arhgap22, Ctla2b, Wbp4, Itpa, Rsl1d1, Eif3m, Rpl36al, Rpl36a, Mphosph10, Fez2, Rps26-ps1, Gnl2, Gpr183, Commd1, Gm7729, Exosc7, Ssb, Rpl39-ps1,
Gadd45g, H3f3c, Trem2, Cox7c, Lyrm2, Pacc1, Gm10778, Naca, Nphs1, Snrpf, Zcrb1, Rpl5, Hmgn3, Msr1, Eif2s2, Nr5a1, Npm1, Bphl, Gm8276, Utp3, Etaa1, Ndufa1, Ndufa7, Rpl31, Plxna2,
Rpl32, Rpl9, Mrpl27, Selenok, Pfdn1, Ndufs4, Gm4202, Zfyve28, Mcee, Rpl24, Cox6c, Exosc9, Rpl35, Prkrip1, Fbxl4, Churc1, Tceal9, Sft2d1, Rpl35a, Ccdc66, Ndufa2, Pfdn4, Gm4374, Lyar, Sephs2,
Timm44, Rpl26, Ccdc59, Dynlt1b, Oard1, Cbx3-ps6, Tpt1, Snrnp48, Ahsa1, Rpl34, Gm9800, Ccl12, Pin4, Ndufs5, Zc3h8, Hscb, Dnajc15, Fcf1, Thoc7, Gm5148, Sbds, Tax1bp1, Phax, Tyw5, Taf1d,
Rpl31-ps8, Rida, Atp5pf, Cfdp1, Zfas1, Mrps33, Rnaset2a, Sod1, Tyrobp, Sat1, Snhg16, Gm6750, Rpl38, Adh5, Sec11c, Gm12671, Sap30, Rbis, Pet100, Scnm1, Commd6, Gm8355, Ftl2-ps, Kif20b, Gm6863,
Ndufb4c, Cep83, Tma7, Pdrg1, Micos10, Zcchc7, Slirp, Atp5me, Dnttip2, B430305J03Rik, Psma2, Bloc1s2, Pdcd6, Rps12, Rps25, Ccdc181, Snrnp27, Ssbp1, Nsfl1c, Rgs1, Ndufb3, Cwc27, B3galnt1, Gm10275, Josd1-ps,
Tmed2b, Tnni2, Bcas2, Gm42674, Txndc17, Slc25a4, Uqcrh, Emc4, Chchd7, Gm10382, Luc7l3, Llph-ps2, Syf2, Rpl14, Arln, Psmd12, Mrpl42, Bccip, Gm28437, Mrpl33, Nol7, Psmc6, Atp5f1e, Rps21, 2610005L07Rik,
Srp14, Rpl37, Thyn1, Dnah12, Gtf2h5, Mocs2, Pdcd5, Rbm3-ps, Cox7b, Nsa2, Smim11, Gm15387, Sem1, Gdf15, Utp11, Rps23-ps1, Tomm7, Uchl3, Polr2k, Apoe, Dnajc19, Zfp68, Col1a1, Pfdn5

Down-regulated or lower (250):
Slc39a2, Syn1, Ipo13, Ttpal, Ube3b, Xpr1, Jcad, Klrg2, Mvd, Tmem168, Slc9a6, En2, Cdc42ep2, Rxra, Cish, Plxnd1, Slc41a1, Akt2, Zbtb42, Igf1r, Atp6v0d1, Nabp1, Ahr, Ltb4r1, C1rl,
Fcrlb, Clec2l, Klhl2, S1pr3, Prpf8, Ankrd52, Uhmk1, Kdm5c, Gm2a, Kbtbd11, Rin3, Slc7a1, Slc7a2, Hif1a, Olfm1, Prr15, Tox, Zdhhc9, Abca3, Upp1, Crat, Slc12a4, Kcp, Gbf1, Scamp1, Pgf,
Chd5, Ptgfrn, Sertad2, Abhd17c, Ccdc80, Trpm4, Jak3, Spint1, Bhlhe40, Rad54l2, Cd244a, Foxo1, H2-DMb2, Slc38a1, Rrn3, Cebpe, Afap1, Zfp703, Dhrs9, Arrb1, Tgfb1, Itgax, Mfn2, Ube4b, Uck2,
Dennd11, Runx3, Itpkb, Gpr55, Nos2, Tarm1, Ints1, Atp2a3, Colgalt1, Cbl, Orai1, Socs7, Hr, Kif1a, Chid1, Nf1, Mroh1, Ago2, Pttg1ip, Pdpk1, Flot2, Amz1, Fn1, Ncs1, Cemip2,
Ripk3, Smurf1, Nup214, Lclat1, Coxfa4l3, Osm, Sbno2, Mcf2l, Itga1, Plet1, Thada, Zfp609, Pdk3, Zyx, Csf2rb, Sel1l, Paqr8, Lmf2, Diaph1, Ift140, Dip2c, Sec16a, Ccno, Rab11fip1, Adora2b,
Plaur, Smyd1, Areg, Btbd9, Irgc, Cdh1, Piezo1, Arf3, Egr2, Stt3b, Synpo, Faap100, Myo1c, Cbarp, Rras2, Ppp1r3b, Hcar2, Ttyh3, Rps6ka4, Naprt, Ifitm1, Elk1, Xbp1, Clcn5, Ube4a,
Rab11fip5, Fosl2, Trem1, Micu1, Hs3st3b1, Gprc5c, Slc30a4, Hbegf, Dgat1, Capn1, Uba1, Atg2a, Ctdnep1, Gpr146, F10, Prex2, Tln1, Il6st, Pin4-ps, Gcnt2, Il4ra, Egr3, Heatr1, Pygl, Fam217b,
Abhd2, Slc39a14, Lrrc32, Ap2b1, Papss2, Furin, Arhgap23, Egr1, Flna, C4b, Slc35e1, Pdcd1lg2, Myadm, Nrg1, Bcl3, Tbcd, Sidt2, Sipa1l3, Crtc3, Pip5k1c, Nbas, Ubr4, Aldh18a1, Socs3, Abca7,
Ralgds, Plxdc2, Aqp9, Sh3pxd2b, Unc45a, GM11518, F7, Trpv2, Lrp12, Abl2, Stat3, Vdr, Tnfrsf9, Rnf24, Opa3, Ppp1r3d, Pfkp, Tuba1a, Tgm1, Kctd17, Phyhipl, Acly, Ocstamp, Tlr6, Cad,
Nup188, Pde2a, Wipf2, Tram2, Thbd, Lgi4, Cnbd2, Piwil2, Cyp26b1, Snrnp200, Ier3, Pgk1-rs7, Tnks2, Tspan5, Slc7a5, Sbf1, Acaca, Dync1h1, Pi4ka, Zdhhc5, Rarg, Atrnl1, Htt, Il1r2

Set: Cd11B-Positive Infiltrating Local Irradiation GSE45180 2
Study: GSE45180
